# MGS1334 Murine male age10to12w gastroc v brain GSE9954

Organism: Mus musculus
Source: Enrichr library SysMyo Muscle Gene Sets
Set type: genes differentially expressed in disease samples or models against controls
Resource: http://sys-myo.rhcloud.com/

Down-regulated or lower (192):
Adgrb3, AI593442, Alcam, Aldoc, Amph, Apba2, Aplp1, Astn1, Atl1, Atp1a3, Atp6v1g2, Bcl11a, Bex2, Bex3, Bmerb1, Brinp1, Cacna1b, Cadm2, Cadps, Cbarp, Ccdc149, Cdh10, Cdkl5, Celf4, Celf5,
Cend1, Chgb, Chn1, Clstn2, Cntn1, Cpt1c, Crmp1, Cspg5, Ctnna2, Ctnnd2, Cttnbp2, Ctxn1, Cyria, Diras2, Dlg3, Dnajc6, Dner, Dnm1, Dzank1, Elavl2, Elavl4, Elmod1, Enc1, Eno2, Epha5,
Erc2, Fam169a, Fam171b, Fam81a, Fgf12, Foxg1, Frrs1l, Fut9, Gabbr1, Gabra1, Gabra2, Gabra4, Gabrb3, Gabrg2, Gad1, Gjb6, Glrb, Gnaz, Gng3, Gpm6a, Gria3, Grm5, Hectd4, Hk1, Hpcal4,
Ina, Itm2c, Kcnc2, Kcnd2, Kcnip4, Kcnj3, Kif5a, Kif5c, Lrfn5, Lrp11, Lrrtm2, Fez1, Magee1, Mal2, Map1b, Map7d2, Mapk10, Megf9, Mpped1, Myt1l, Nalf1, Nap1l3, Nap1l5, Ndrg4, Nefl,
Nefm, Negr1, Neto1, Neurod6, Nptx1, Nr2f1, Nrcam, Nrsn1, Nsf, Nsg1, Nsg2, Ntm, Nwd2, Olfm1, Olig1, Opcml, Pantr1, Pclo, Pcsk2, Pfkp, Phactr1, Pitpnm1, Plppr4, Ppfia2, Ppp2r2b,
Ppp2r2c, Prkar1b, Prkcb, Prmt8, Ptgds, Rab33a, Rab39b, Ralyl, Rap2a, Rapgef4, Rgs17, Rims1, Cck, Rtn1, Scg2, Scg3, Scn2a, Septin3, Sez6l2, Sgip1, Sh3gl2, Slc12a5, Slc17a7, Slc1a1, Slc22a17,
Slc25a14, Slc2a13, Slc38a1, Slc4a10, Slitrk1, Slitrk4, Smim48, Snap25, Snap47, Snca, Snrpn, Sphkap, Sptan1, Stmn2, Stmn3, Stxbp1, Sult4a1, Synpr, Syp, Syt1, Syt11, Syt16, Syt4, Tafa2, Thy1,
Tmeff1, Tmem178, Tmem59l, Trhde, Trim2, Trim37, Trim9, Tspyl4, Tspyl5, Ttyh1, Tubb2a, Vip, Vsnl1, Vxn, Wasf1, Zcchc18, Zfp365

Study: GSE9954
